Screen: Cell-essential genes in CCK-81
Species: Homo sapiens
Database: BioGRID ORCS
Description: To identify gene hits at an FDR < 0.05, ORCS estimated FDRs for the CERES Avana dataset using customized gold-standard positive and negative sets of genes. The custom positive set included genes essential in at least 90% of cell lines in both the CERES Avana dataset (PMID:29083409) and the 10 lines included in Bertomeu et al. (PMID:29038160). The custom negative set included genes essential in zero cell lines from one of the two datasets and in <=10% of the other dataset.
Cells: CCK-81 (Colonic Adenocarcinoma Cell Line)
Setup: Timecourse, 21 Days
Phenotype: cell proliferation
Library: Avana (CRISPRn, knockout, Cas9)
Format: Pool, negative selection
Genes scored: 17670
Analysis: CERES
Hit criterion: Score.2 (FDR) < 0.05
Study: Meyers RM (2017), PMID 29083409

Hits (1135):
RAN RPL37 RPL12 RPS20 TBC1D3C PCNA SNRPB KIF11 RRM2 RNPC3 RPL4 SS18L2 POLR2L WDR43 CDC45 PSMB6 CDCA8 RPL9 RPA2 FAU RPS13 H3C15 PSMB3 DONSON SPC24
PSMA3 SARS1 RPL23 TXNL4A PSMD7 SNRNP200 RPS11 SRSF2 SNRPE NIP7 MED30 PLK1 RBM8A COPB1 EEF2 RRM1 HAUS1 KPNB1 ESPL1 RPL19 DDB1 WDR82 SATB2 ETF1 BUB3
YRDC CDC5L RPL35 RPS3A WDR75 SF3A1 CDC27 HNRNPK CLTC NCBP2 POLR2J RACK1 ST20-MTHFS RPL31 EIF2S1 SF3B4 MYC POLR2I RPL27 SNRPA1 LSM2 TBC1D3H SFPQ PSMA6 RPL10A
CDC20 SART1 SYS1 BUD31 POLR1A CDK1 RUVBL1 CCT3 CCT4 INTS3 SNRPD1 RPS29 RPLP2 WEE1 CDC123 POLR1C SF3B1 SRSF7 PRPF8 SAP30BP PUF60 RPS28 RPLP0 CHMP2A RPL11
ANKLE2 PSMC5 PCF11 RPL7A NEDD1 SUPT6H HNRNPC NUDT4 PSMB4 NACA CTCF RPL27A PPP1R15B SUPT5H RPL17 CDC16 POP5 RPS19 SAP18 NCAPG SNRPF ANAPC11 DUT RPL6 RBM39
SF3B5 MASTL ATP1A1 EIF5 TMED7 TIMELESS SMN2 RBM22 PRPF38B DDX27 LRR1 HSPE1 DHX37 HSPA9 NUP205 PFDN2 SRSF3 FBL CNIH4 UBE2M PAFAH1B1 TINF2 RBM25 MED11 PCBP2
PRELID1 ATP6V0C RPS8 RRS1 RPS27A ZNHIT2 RGPD6 PHB1 RFC3 HEATR1 PLA2G10 PSMD14 RAD9A PSMA7 RPL32 RPL8 RPAIN MMS22L AARS1 RPL3 KCMF1 FMC1-LUC7L2 BUD13 RPS3 U2AF2
RPL13 PRPF19 FAM86B1 ARGLU1 SNRNP25 PSMA1 UBL5 POLR2B RPS9 PPWD1 RPL18 CPSF1 SF3A3 CKAP5 PSMA5 POLA2 ARMC7 RPS16 SF1 CDT1 POLR2C ATP6V1B2 INCENP YARS2 COPS6
DTL POLE2 SCAP THOC1 PCBP1 BCL2L1 GINS1 CHAF1B UTP4 PRPF31 TRMT112 PSMD6 PELO PHF5A PDCD2 LUC7L3 UTP15 CENPW TPX2 DNAJC17 RPA1 XAB2 RNGTT RRN3 CNOT3
EIF3G NXF1 POLR1F EIF3E SF3B2 SF3A2 NOP9 MAT2A RPP40 HDAC3 BRF2 CPSF4 CDC23 CCNA2 ZMAT5 PRIM1 MDN1 CAPZB ANAPC2 H3C13 MTREX WDR74 USP7 YKT6 WDR46
RPS24 RPL24 MRPL53 TACC3 POLD3 RMP64 FOXD4 ROMO1 UTP3 BUB1B H2BC11 CDC7 MRPL33 SNRPD2 RPS6 MCM7 WBP11 RPS25 CDK7 ZNG1B IK DHX8 TOP2A SMU1 POLR2D
SON DDX41 MST1 COPB2 HSPA5 RPL7 RSL24D1 ABHD11 RACGAP1 MIS18A EIF4A3 RPL23A UTP20 RPP21 CTNNB1 POLR2K GINS2 ZBTB11 ZMAT2 DYNLRB1 MCL1 VPS25 CHCHD1 PSMD3 FARSB
DDX49 SLU7 USP5 CLNS1A WNK1 NOTCH2NLA OSGEP EIF6 VPS41 EIF4A1 RFC2 SF3B3 DDX47 FIP1L1 RPS2 PSMD4 GUK1 PMPCB ACTR2 EEF2KMT MFAP1 CENATAC TAF6 BIRC5 IMP3
NUTF2 COPS5 HAUS5 URB1 RUVBL2 PSMB2 PABPN1 MTBP BIRC6 YPEL5 ANKRD20A2P PSMD1 NUP43 CDC6 EIF3CL RIOK2 POLE TYMS COX7C VCP SMC4 THOC7 GEMIN5 KRTAP5-7 MRPS23
BYSL SRSF11 INTS5 INTS4 NUS1 POLR3A SASS6 ILF2 POLR2A KARS1 CACTIN EIF3B SNRPG COPG1 MRPL49 INTS11 RPL14 RPS17 PC SNAPC5 ORC6 DDX56 TUT1 RBAK-RBAKDN CHMP6
POLR3H PMF1 SRFBP1 HNRNPM PFDN1 PRPF38A CHAF1A GTF2B KANSL2 MRPL21 SEC61A1 SDHD RPAP1 TRAPPC8 RPP30 HAUS6 ERH EIF3F RPLP1 POLR2E MED6 EWSR1 NOP2 EP400 GSTT2B
MAK16 CHEK1 CHKA KANSL3 MRPS31 DBR1 AKIRIN2 CDK4 SSRP1 LAMTOR4 RAD21 NFS1 GPN3 SBDS EFTUD2 NIFK UBR4 NOP56 SNRNP27 CENPK TSR1 INS TUBGCP2 NOL6 NDC80
XRCC6 CCDC86 RPS23 GLE1 TERF1 PDCD11 EIF2B4 TOMM40 NDUFB6 DHX33 RBM17 DNAJC9 TNPO3 DTYMK DAD1 SETD1A RPL15 EIF1AD TCP1 MED8 MARS1 DARS1 NOC3L DPAGT1 POTEG
SNW1 NUP93 FCF1 GTPBP4 KRI1 ZPR1 EXOSC8 COPA MIS18BP1 H2AC20 PRPF3 CYC1 ARGFX RRP15 MAD2L2 PPP1R2 DCTN6 EIF3A EIF3H GTF2F2 RNF168 POLR3K XPO1 SNU13 RPL37A
SNAPC3 RBM14 EEF1B2 U2SURP RPN2 SUPV3L1 PSPC1 PSMC3 ALDOA NFYC RPS18 TARS1 CHD4 ACTL6A NVL MRPS5 PSMA4 RPL36 KRTAP4-2 NOL10 TBCC SRPRA POLR3B SMNDC1 EIF3M
MRPS21 DDX42 SSU72 GOLGA8K RPS15A MRPL57 GMPS DDX23 EPOP QARS1 SNAPC2 DHX15 PPP1R10 PTPA RAE1 PPP2CA ARIH1 PAM16 NPIPA1 CUL1 HAPLN2 SPC25 GTF3A SLC39A7 THOC3
GTF2A1 CFD PFDN6 HARS1 GRPEL1 ATP6V1A KIN TCERG1 RPS14 EBNA1BP2 SNRPC H2BC21 INTS7 GCN1 MARS2 EIF3D ECT2 ATP6V0B GTF2A2 SYF2 PMPCA NOP58 BUD23 NEDD8 DDX21
CDCA5 ELL PPIA EIF2B3 729574 COX17 BCLAF1 RPL5 BORA USP36 COG3 H2AZ1 POLR1E AIRIM PHB2 ABCG1 CIAO3 PTPN23 GSPT1 OR11H1 PELP1 SREBF1 PSMB5 NPEPPS H2BC18
TOMM22 RPL17-C18orf32 COPZ1 POLR2H CCNH NPAT DHFR DYNC1I2 CPSF2 UBTF NMD3 PWP2 CSNK1A1 RANBP2 KAT8 TICAM2 RBM48 PYM1 YARS1 TUBB UFD1 TSPYL5 TAF8 DNM1 MRTO4
NUDT21 PSMC6 NBPF3 ZNG1C ALYREF LINC02875 SDE2 TRRAP SNRPD3 CCT2 PPP1R8 GINS3 UBQLN4 RPL26 MCM3AP RAD51 BOP1 LSM7 SENP6 CAP1 SMG1 NMT1 RNPS1 RPS27 NOC4L
NUDC PRC1 WARS1 RPL41 DDN CCND2 FGF10 TTC27 EIF2B5 RPN1 SBNO1 LSG1 SRP14 PDAP1 FAM25G THAP1 RPS12 OR4F4 SEC13 SMC2 NLE1 WDR18 IPO7 WDR5 RPF1
ARCN1 DHDDS NSMCE3 NARS1 BANF1 PSMC2 MED9 NOP10 ANKRD17 SRBD1 PSMD13 SEM1 SMC3 ACTR8 FNTB TTC1 NOB1 U2AF1 SNRNP70 MED1 MOG PAXBP1 TMSB10 USPL1 SMARCB1
ST20 TAF7 TICRR WDR55 SRP72 FBXO5 KLC2 CIAO1 AGAP6 CRNKL1 HYOU1 GNL2 PSME1 RHOQ EXOSC6 XPO5 PDRG1 UPF1 MRPS11 NUP54 SCFD1 CCNB1 STX5 TPR CHORDC1
KIF23 MARCHF5 JAZF1 MRPL12 NOP16 CNOT1 DPF2 ZBTB35 AQP7 UBE2D3 MRPL16 ANKRD54 SNIP1 RPL38 NOP14 POGZ STIL CPSF6 NELFB EIF4E KRT8 DYNC1H1 SMG5 EXOSC10 HSPD1
PRELID3B RSAD1 SARNP NUP85 HIRA BUB1 BANP BMS1 TIMM10 DHX9 DDX55 NRDE2 CEP131 BRIX1 MRPL10 EXOSC4 RIOK1 TAF5 MRPL27 ZFP57 CCND1 SRP54 NAPA TBCB MRPL4
SAE1 SURF6 TARDBP MRPL35 HAMP MTRNR2L8 CDC37 RPS5 CRCP NBPF15 THOC5 GGTLC2 MOCS3 RTF1 HNRNPU LRRC37B CWC22 APC IFITM3 ESF1 CCNL1 ATL2 NSA2 GPN1 ARF4
PHF12 BRD2 NCBP1 ZMYND8 PPM1E GNL3 SLC25A10 EMC3 TRNT1 COPE LINC03124 ACTR1A EPN3 BCAR1 INTS1 RCC1L TERF2 XYLT2 NDUFAB1 RPA3 KRABD5 RNF4 ATP6V1F NHLRC2 ZNF830
POLR1H GPN2 NDUFAF8 NCAPG2 ZFC3H1 POP1 TM7SF2 IARS1 GOLGA6L1 DMAP1 AURKB MANF VMA22 KIF18A ATP5F1B IPO9 MRGBP ESS2 ALG14 TRIAP1 ATP2A2 INTS6 POLR2G MEN1 RPSA
IMP4 OGDH NUF2 DDX51 TMEM258 PRPF6 CNOT9 ZNF207 ANAPC13 FBXO47 DCTN3 AFG2B CEP192 SNAP23 NBPF11 RSL1D1 KEAP1 WDR54 CHERP XRN2 MED17 RPL18A YJU2 WDR3 GBF1
MVK E2F6 TADA2A VPS51 METTL17 ALG2 KLF5 NOM1 NSF STRAP VPS13D TRAPPC4 EEF1A1 PPA1 PRMT5 ACTR6 MRPS16 PAQR3 UBE2O CSTF3 SLC7A6OS CDK9 RUMY2 MPHOSPH10 EEF1AKMT2
TESK1 SYMPK DDX10 GGT1 PKMYT1 TARS2 RPS7 PDS5A TPP2 TUBGCP5 NHP2 ANAPC4 MRPL18 TAF1C DCTN5 PSD4 FAHD2A LENG8 LRRC37A3 TTK RAB6A GGPS1 RABGGTA PAF1 RAD51D
CIAO2B TANGO6 CLP1 GALK1 ASF1B UBA2 MED4 NOP53 LSM8 VIRMA WDR77 STAT5A GPS1 COP1 TOP3A NUP155 TSFM TBCA E2F1 ZNHIT3 NUP88 PPP1R12A PNPT1 MRPL19 ATF4
MRPS14 HNRNPR DDX11 MIPEP PRPF40A MRPS34 SUGT1 UBR5 PPAT RPS15 ATP5MC1 RBX1 RAD17 PPP4C SFSWAP ALG1L1P RBBP8 CCDC59 DBF4 NAA50 EXOSC3 EIF2B2 COPS3 RBBP6 MSTO1
ELOA3BP HINFP GID4 COX5B IRS2 H2BC4 TPBGL RGP1 ELP6 MKNK1 PWP1 UQCRFS1 MIEN1 NOL9 SPOUT1 WBP1 MRPL1 RBM42 TIMM13 RTCB GRSF1 NUMA1 MEPCE TUBA1C ORC1
UBAP1 NUP133 XTBD1 STRN POLR2F LCE1C COG1 UBE2L3 H2BC6 EMC7 PI4KA NUCLEOLIN NXT1 HAUS4 UTP18 MRPL45 H1-4 CPSF3 CSNK2B NEMF TUBGCP3 DRG1 BCAS3 PSMA2 SNAPC1
PLGLB2 CMTR1 ILF3 DPM2 NPLOC4 USP10 ATP6V1G1 WDR24 TUBGCP4 SPCS2 PGS1 RRP7A EMC1 LYRM4 HOXC10 ISCA2 TMA16 NRF1 NBPF6 SCNM1 CDC40 ANKRD18A PRKRA DOLK H2BC13
OSTC PAK1IP1 RPL22L1 CDC42 PPP1CA MYBBP1A RNF181 RNF6 EPC2 CSTF1 LONP1 SETDB1 JMJD6 RCL1 ANP32E CDX2 C19orf53 PPM1D ZNF253 RBM28 MED29 HOMER3 MAIP1 KAT5 PSMD2
SERINC4 IRF2BP2 C17orf58 CWF19L2 SLC7A5 HNRNPA0 NFKBIE SETD5 RHOD ANAPC5 COX10 SRP19 TVP23C STARD7 FAM86C1P SLC25A22 DENR RABIF WDR83OS CHMP5 ATP2B4 P3H4 PMVK BOLA2 ING3
MCM2 SOD1 MEX3A HMGCR TAMM41 DPM3 NDUFA5 ECD SLC30A9 HNRNPUL2 CCT5 ZSWIM7 ADSL DNAJC8 CNOT2 PSMD11 RBM4 TUBG1 SRRT GTF2H4 ATP5ME AURKA PCID2 ALKBH5 BRD4
H2AC18 SEZ6 TSEN54 MKRN1 PSMD12 PCED1B YJU2B TIPRL CDK2 PPARGC1B PPP6C ABCF1 PET117 C8orf33 CLK2 PPIL4 MTOR DDX24 ADAT2 MRPL9 NUP160 ELOB COASY MED26 RPP14
PPP4R2 PPAN ZNF468 COX5A ZNF687 PSAT1 ALG11 COPS8 PSMG4 ZNF816-ZNF321P
